# CPC002 VCAP 6H-parthenolide-10.0

Organism: Homo sapiens
Source: Enrichr library LINCS L1000 Chem Pert
Set type: genes differentially expressed after treatment with a drug or compound
Resource: https://clue.io/

Up-regulated or higher (66):
- KIF18B (kinesin family member 18B)
- KLHL21 (kelch like family member 21)
- ADRB2 (adrenoceptor beta 2)
- NR2F6 (nuclear receptor subfamily 2 group F member 6)
- CD81 (CD81 molecule)
- RFX1 (regulatory factor X1)
- MAGEB2 (MAGE family member B2)
- ZNF586 (zinc finger protein 586)
- CYLD (CYLD lysine 63 deubiquitinase)
- CASKIN2 (CASK interacting protein 2)
- LYRM1 (LYR motif containing 1)
- TALDO1 (transaldolase 1)
- DBH (dopamine beta-hydroxylase)
- SYNGR3 (synaptogyrin 3)
- HNF4G (hepatocyte nuclear factor 4 gamma)
- SOX11 (SRY-box transcription factor 11)
- ATXN10 (ataxin 10)
- FOXC2 (forkhead box C2)
- CCDC59 (coiled-coil domain containing 59)
- OR7C1 (olfactory receptor family 7 subfamily C member 1)
- ARHGAP15 (Rho GTPase activating protein 15)
- AAGAB (alpha and gamma adaptin binding protein)
- PLXDC1 (plexin domain containing 1)
- EDEM3 (ER degradation enhancing alpha-mannosidase like protein 3)
- TMEM258 (transmembrane protein 258)
- DYNC1LI1 (dynein cytoplasmic 1 light intermediate chain 1)
- EML3 (EMAP like 3)
- LOC1720
- NPBWR2 (neuropeptides B and W receptor 2)
- ITGB3 (integrin subunit beta 3)
- DICER1 (dicer 1, ribonuclease III)
- LOXL1 (lysyl oxidase like 1)
- CDHR1 (cadherin related family member 1)
- AGRN (agrin)
- ANKRD12 (ankyrin repeat domain 12)
- AKAP8L (A-kinase anchoring protein 8 like)
- EN1 (engrailed homeobox 1)
- CLN3 (CLN3 lysosomal/endosomal transmembrane protein, battenin)
- GTF2E2 (general transcription factor IIE subunit 2)
- ERGIC3 (ERGIC and golgi 3)
- ARHGAP33 (Rho GTPase activating protein 33)
- TANC2 (tetratricopeptide repeat, ankyrin repeat and coiled-coil containing 2)
- APEH (acylaminoacyl-peptide hydrolase)
- ALDOB (aldolase, fructose-bisphosphate B)
- EPS8 (EGFR pathway substrate 8, signaling adaptor)
- ATP5MJ (ATP synthase membrane subunit j)
- ABCA1 (ATP binding cassette subfamily A member 1)
- DOCK6 (dedicator of cytokinesis 6)
- HSP90B1 (heat shock protein 90 beta family member 1)
- CAPRIN1 (cell cycle associated protein 1)
- CACFD1 (calcium channel flower domain containing 1)
- PTK2B (protein tyrosine kinase 2 beta)
- APPBP2 (amyloid beta precursor protein binding protein 2)
- APOE (apolipoprotein E)
- ERLIN1 (ER lipid raft associated 1)
- CENPC (centromere protein C)
- MELK (maternal embryonic leucine zipper kinase)
- BSPRY (B-box and SPRY domain containing)
- HSPH1 (heat shock protein family H (Hsp110) member 1)
- EP300 (EP300 lysine acetyltransferase)
- NREP (neuronal regeneration related protein)
- C11orf71 (chromosome 11 open reading frame 71)
- GADD45B (growth arrest and DNA damage inducible beta)
- ARHGAP35 (Rho GTPase activating protein 35)
- CEP97 (centrosomal protein 97)
- CACNA1I (calcium voltage-gated channel subunit alpha1 I)

Down-regulated or lower (62):
HLA-DMA CDC14B CD8A TMEM230 NPAS2 ELK4 ARHGAP28 ALDH9A1 AAAS ULK2 SPAG7 IL16 CD63 TAF6 RECK AIF1 FERMT2 CDKN2D LST1 SMNDC1 OPRM1 LAMB4 CD86 HLA-DRA KIF3B
NUS1P3 RREB1 CD320 IGHM FBXO11 SORBS3 FZD1 PPIA PMS2P5 COPB2 ATP2A3 DTNB HAVCR1 CCKBR DTNA COPS7B CLEC1B COLGALT2 DDX3X TMT1A EIF4EBP1 DSP EHBP1 ATP8B2 ENPP1
PAFAH1B3 TFEB IFT122 SLC26A1 MAPKAPK2 APMAP PAPPA2 ALDOA KAT2B LINC01565 PLCB3 CNPPD1
